Organism: Mus musculus
Source: Enrichr library RNAseq Automatic GEO Signatures Mouse
Set type: genes differentially expressed between conditions of a GEO RNA-seq study

Up-regulated or higher (249):
GM20425, Sord, Dusp1, Acss2, Ago1, Arfgap2, Tmem59, Sema7a, Slc60a1, Crlf1, Tbc1d8b, Atp1a1, Gm15446, Asic4, Blmh, Rab3d, Cdh23, Tiam1, Marveld1, Rpl30, Nrip2, Gcdh, Synpr, Mpst, Jph1,
Bphl, Cdon, Parl, Gabrd, Gm7645, Vtn, Nbl1, Atp5mc3, Cd248, Rnaset2a, Uba52rt, Zfpm2, Ptgfr, Pla2g4e, Ttn, Tafa2, Nek6, Mknk1, Rragd, Brinp1, Vasn, Stxbp6, Syt7, Mcm6, Cd276,
Bloc1s1, Utp14b, Amer3, Adarb2, Igsf3, Capn1, Rasl10a, Fat4, Dgat2, Mri1, Txnip, Tmed1, Wnt6, Card14, Hlcs, Med27, Sun2, Slc8a2, Id3, Gm16867, Tspan4, Ptgds, Lct, Fibp, Anxa11,
Apold1, Stard4, Lratd1, Ano3, Bok, Nhlh1, Bad, Flywch2, Ppp1r1a, Ogn, Etfb, Slc38a5, Smco4, Dsp, Gmnc, Urod, Dact2, Egr2, Fstl4, Abcc6, Sdcbp, Fst, Daglb, Cdc42ep4, Onecut1,
C1ql2, Pcdhga5, Tle1, Atp6-ps, Gm12033, Arsj, Tmsb15b1, Kbtbd11, Lars2, Npnt, Des, Atp2b2, Inpp4b, Itga7, Rasd2, Abr, Txndc5, Isoc1, Trappc2l, Kcns2, Cxcl12, Slc30a3, Igsf1, Sesn1, Zfp536,
Fkbp7, Ncald, Yipf1, Prdx1, Fam163b, Fam117a, Htra4, Prox1, Hdac1-ps, Stk32c, Tmem254, Pde7b, Kalrn, Scgn, Parva, Nrde2, AI593442, Trhde, Hpdl, Tgfa, Rad51ap2, Gypc, Hpcal1, Cracdl, Mef2c,
Hr, Btbd3, Ca7, Ehd1, Laptm4a, Tnxb, Ccdc85a, Napa, Lrrc10b, Klk10, Ldlr, Tmem205, Myl12a, Emx1, Il27ra, Nt5dc2, Il1r1, Smo, Fam53b, Spata13, Parvb, Sema5a, Pcdhga6, Pkig, Sprn,
Fam13a, Pdzrn3, Apcdd1, Prkcd, Slc26a10, Tmod1, Zdhhc8, Gm20547, Ube2e3, Adamtsl2, Rph3a, Medag, Fkrp, Chst15, Ttc38, Rgs12, Vrk3, Nos2, Plekha2, Cpne5, Camkk2, Orai2, Btg2, Fcgrt, Tmem9,
Fhip1a, Npy1r, Dusp14, Gmppa, Pdzd2, Jmjd8, Rassf3, Kcnj4, Gcfc2, Fus, Adamts1, 2810025M15Rik, Pdyn, Scn4b, Opalin, Ndufa11, Wnt10a, Gm20946, Lrrtm4, Egfl7, Cldn5, Plekhg5, Glis3, Lhfpl2, Plk5,
Adcy1, Clmp, Cd109, Fmo1, Syndig1, Dgkh, Cldn22, Tsnax, Tcim, Fhl2, Pla2g2f, Rasgrf2, Ap3b1, Card6, Lrtm2, Epha7, Grhpr, Sec13, Eif4a3, Anxa6, Slc22a2, Lingo3, Pde1b, Arhgap10

Down-regulated or lower (249):
3100002H09Rik, 4930431P19Rik, 5530401A14Rik, 9330159F19Rik, AC152063.15, Adgra1, Adgrl2, Adra1a, AF529169, Ago3, Aif1, Akap13, Akap19, Akap8l, Alk, Alms1-ps2, Amt, Amz1, Ankrd10, Ankrd12, Ankrd23, Anln, Ap1s3, Ark2c, Arnt2,
Aspdh, Azi2, Basp1, Bcas1, Bicral, Brd3, Brd4, Cacna1g, Cadm1, Caln1, Caps2, Carmil3, Ccar1, Ccdc88c, Ccdc93, Cdh6, Celf4, Cep83, Ces5a, Chd5, Chl1, Chordc1, Chrd, Cntn4, Cpne7,
Cpne8, Cracd, Crhbp, Ctnnd2, Ctss, Ctxnd1, Cxxc4, Cybrd1, Dctd, Cit, Dio2, Dio3, Dlg5, Dnajb11, Dnajc21, Dnhd1, Dpp10, Dpysl5, Dzip1, Dzip1l, E4f1, E530001F21Rik, Efnb2, Elavl3, Elavl4,
Elfn1, Erdr1x, Etv1, Fam107a, Fancd2, Fcho1, Fgf11, Foxp1, Frmpd3, Fxr1, Gab2, Gabra1, Gabra3, Gabrg3, Galnt7, Gap43, Garnl3, Glrx2, Gm10167, Gm1043, Gm13835, Gm14735, Gm15459, Gm17132, GM21897,
Gm28035, Gm2897, Gm34583, Gm6030, Gm7361, Gm7694, Gm8355, Gmip, Gpr139, Gpr161, Grem1, Gria4, Grik1, Grin3a, Grk3, Hbb-bt, Hck, Hcn1, Hnrnph3, Hnrnpll, Homer2, Hrh3, Hspa5, Htr2a, Hyi,
Igsf9b, Ints10, Ints8, Itgbl1, Kcnh7, Kcnj16, Kcnk3, Kcnt1, Kctd6, Kif5a, Kif5b, Klhl1, L1cam, L3mbtl1, Lamr1-ps1, Lat, Lcp2, Ldb2, Leng8, Lrig1, Lrrc45, Lrrfip1, Ly6g6e, Man1a, Map2,
Megf11, Meis2, Mertk, Mllt3, Mmaa, Mobp, Mok, Mphosph8, Mtss2, N4bp2l1, Ndst3, Ndufab1-ps, Neb, Necab1, Nktr, Nlrc3, Nrbp2, Ntm, Ntmt2, Oaz3, Osbpl6, P4ha2, Pag1, Pcdh15, Pcgf2,
Pcsk1, Pdcd5-ps, Pde11a, Pde1a, Pde9a, Pdss1, Pik3r1, Plekha7, Plxnc1, Ptprd, Ptprt, Ptpru, Pyroxd1, Rab27b, Rab3c, Ralbp1, Rgs11, Rgs17, Ripor2, RP23-281F13.1, Rps12-ps9, Rpsa-ps10, Rspo3, Runx1t1, Rxrg,
Samd3, Sel1l3, Sema4g, Semp2l1, Sla, Septin7, Serpina3g, Sh3glb1, Shank1, Shank2, Slc19a2, Slc1a4, Slc35f1, Snhg11, Socs2, Sox11, Sox5, Ssh3, Sulf2, Syt4, Taf1d, Tcerg1l, Teddm3, Tenm2, Timp2,
Tincr, Tm6sf2, Tmc4, Tmed5, Tmem255a, Tmsb10, Tpbg, Tra2a, Traip, Trpc4, Tspan9, Usp35, Usp54, Vegfd, Wsb1, Xaf1, Xylt1, Zbtb16, Zdbf2, Zfhx2, Zfp420, Zfp462, Zmym1, Zswim4

Gene set: Fus-Mediated Sema5A Autism-Related Hippocampus-Dependent GSE135075 1
Study: GSE135075
